# FKTN

Organism: Homo sapiens
Source: CM4AI KOLF21J CRISPRi Gene Perturbation Atlas, Harmonizome

Up-regulated genes (224):
CABP4 LRRC36 SPATA22 P2RY2 BTNL9 RXRA TM4SF20 PGM5 RFX6 TTC16 RELT MRPL53 OR1L6 TMEM235 FRG2C H4C14 GRHL2 ADH5 SEC61B ANKRD33 RGS8 FGL1 GRIN2D CCDC88B OR2AJ1
JAML ATP1A2 LRRC25 RHAG SMPD3 TENT5D NTN5 OR51I2 APOBEC1 HNF1A CXCL2 PLET1 DNAI3 PTH1R EPHA5 BRDT SMIM22 AQP3 ODAPH RAPGEF1 RALGAPA1 RIPK3 CHRDL2 TAS2R42 RPL36A
CXCL17 LIPC POTEJ OXSM QRFP GPR85 FSTL5 TLE6 AGR2 GP1BA ZNF341 SPATA25 MAL C2CD4D NECTIN4 ESR1 GOLGA8M ALDH1L1 CERS1 ASCL2 SPINK6 TPTE OR10A2 ATPAF1 FAM81B
WFDC11 PRDM1 ZZEF1 SPINT3 SMIM38 PABPC4L CNTD1 XTBD1 AP4S1 SPINK9 RAD9B TMEM238 TNNI1 TNFRSF14 PGBD4 OCM CCL25 GLT6D1 H4C15 ADAM2 SEPTIN12 TRPM8 FGD2 PNOC NISCH
SLC49A3 CHIT1 OR10A4 UNC45B SERPINC1 CER1 DALRD3 TECTA WNT8B C2orf78 OXGR1 TAFA1 CAPSL PARP15 WFDC8 PRKAA1 MAGIX VSIR EIF4H TAFA3 SPAG8 TRPC5OS GLYATL1B H3-5 IZUMO3
TMEM176A RAB3B SERPINA5 TC2N CFAP47 RGL4 BNC1 IL24 LONRF2 TMEM217 CATSPER4 NCR3 ADAM12 HTR6 ITGB3 STOML1 KANK4 CLEC4A TRPM5 GGN ATOH7 RGS4 PTGS1 KCNB2 SPHKAP
AKR7A3 CIST1 ARHGAP40 ERICH4 ZFP28 NANS RHCG H2BC12L PRRT1B COX15 TLR2 AGAP2 ALAS2 GYPB BTG4 PCDHGA4 LRRIQ4 TSKS HPX CCDC170 SORBS3 SLC13A2 GPAT2 RGPD8 ALPK2
C13orf46 SBSN H2AC13 OR2AT4 TDRD10 NAT9 TMEM150B SPDEF C3AR1 IGDCC3 SLC51B PCP4L1 CHRM4 IFIT2 S100G MCFD2 GHRH KIFC1 GNPTAB CXCL14 SHBG STRIT1 MYL3 CFAP107 RSL1D1
LOC114841035 CD5 CLPX IGIP MAGEA2 HSPB9 CSTA ANO7 IHO1 TMEM63C RIBC1 CRIP3 OR8D4 FAM161B ARMC12 BMERB1 MPND ITIH4 MAP3K7CL SLC25A13 NPBWR1 OR6B1 KCTD17 GSTT2B
